Organism: Homo sapiens
Source: CM4AI KOLF21J CRISPRi Gene Perturbation Atlas, Harmonizome

Up-regulated genes (232):
CHMP1A, CCDC197, TESPA1, TPBGL, SP5, GLIPR1L2, ADAMTSL5, SLC28A2, GPER1, CHRDL2, ADGRF4, TBXT, SQOR, PIP5K1C, IARS1, NIPAL4, ZBTB45, LY86, CDKN2A, C1QL4, SELP, KASH5, RTL1, PCDHGA3, CYP3A4,
TSPYL5, BBS9, P2RX2, TEAD1, NFKBIE, CUL4B, PRPF40A, NR1H4, SPINT3, GLYAT, F2, THAP5, FYB1, C11orf91, RGS21, RAB3GAP2, VMP1, TMPRSS11A, ACKR1, TGFBR2, ZNG1B, SLC5A8, BCO1, LGALS2, SNRNP35,
MRPL10, ITIH6, RLN3, PTH2, LCP1, TMEM150C, OLFML1, SMIM17, C2orf69, TACSTD2, HCRTR2, H2AC16, VXN, ADH1A, FAF1, LRRC25, CLEC2A, GUCY1A1, LTB, KCNE4, CAPN14, MC5R, GAS2L2, RPL3L, CEP152,
GMNC, KLF6, CYP2U1, ZBED6, C7orf57, MIGA1, LRRC43, MS4A5, MPHOSPH6, CDKN2B, GJC2, BCAS1, CST5, API5, ST6GALNAC2, RMI2, CLTCL1, NXPH3, PRG2, CCDC88C, PRSS38, CBY2, CD6, IRX4, SLC45A2,
PRSS37, NIPAL1, DDI1, SOCS1, WDR44, COPZ2, LANCL3, MED7, C10orf105, KLRK1, ITGB7, MAPK13, LRRC36, HLA-DPA1, PEX11G, MGAM2, TAS2R31, ZNF99, SETSIP, UNC93A, VSIR, SSRP1, EDN2, ART1, CHADL,
OXGR1, CITED4, MS4A14, SAMD7, TMEM212, RSPH6A, PCDHA7, GARIN2, RNF222, KLB, REEP1, VHLL, HBA1, KCNN3, DYNAP, TAS2R50, COXFA4L2, C8orf74, RGPD3, NHLRC4, ANKRD46, C11orf16, NUGGC, NOTUM, LY96,
ANKRD40, HEXB, CNTNAP4, SCNN1D, SCUBE3, MFGE8, GDPD4, FADS6, IMPG1, SMIM35, MAP2K4, CELA2A, NUDT17, MYH1, PGR, TBX10, MPP4, UTS2R, GJA9, AURKAIP1, OR13A1, OR51A7, BSX, FKBP1C, ASCL5,
HAS3, C15orf40, CHRND, NPTN, EOMES, CENPH, ABRA, HCRT, TOP3B, SOWAHB, CFP, MAPK11, IRX3, NOG, PCDHB13, DNAAF8, CD248, ACER1, HDAC9, PLEK2, RMDN3, RAP1A, DCST1, GALNTL5, POU3F2,
OR51B5, GATA4, TRIM74, GPR55, PNMA3, NIM1K, MED24, AGGF1, BANF2, KCNA5, CPHXL2, H4C15, YIPF7, TNFSF18, SEPTIN12, SREBF1, ANGPTL6, RGSL1, ANKRD33, RTL9, COX8C, P2RX6, CCNB3, MMGT1, LY6H,
BICDL2, NXPE2, ACP1, ZNF726, RP1, C13orf46, RNF183

Silenced gene: TMCO6
